Set: CDK8 KNOCKDOWN HUMAN GSE32108 SAMPLE 1926
Species: Homo sapiens
Database: KEA3, kinase perturbations GEO library
Content: genes that change after a single kinase is perturbed (GEO study)

Genes (256):
RPL36A, LOC100505937, RTL8C, PSMG2, PUF60, CALR, FDFT1, SRD5A1, FTH1, HLA-C, RPS3, IARS2, CYP51A1, EEF1A1, HNRNPA3, CS, HDGF, RPL27A, RPS7, RGS2, RPS13, EIF3D, RAB13, RPL9, HMGN3,
SEM1, RABAC1, RPL13A, MT-CO1, PRDX5, HMGN2, RPL31, PTMA, LIG1, MYL6B, OPN3, ACAT2, MRPL48, EIF3G, ANP32B, PIR, GLB1L2, MT-CO2, MT-ND4, SLC16A6, ASF1B, ARMCX6, SCD, PRKCSH, RPLP1,
PET100, HSD17B10, SPOCK1, MCUR1, UQCRC1, GAPDH, OLFML2A, PTP4A1, RPL13, UFD1, UNG, COPE, TAGLN2, ARF3, RAN, TMX1, MLF2, NONO, CDK2, TMEM147, EIF4A3, FTH1P5, NPM1, SLC25A39, NME1,
EPHX1, ACTB, PLIN3, RPS18, CGA, DMAP1, COPRS, DCPS, SDHAP1, NAP1L1, CASP9, WBP11, PPM1G, GSPT1, RAD21, TCEAL9, RPL34, ANAPC15, H1-0, MRPS21, CCN5, HMGN1, RPL12, PLAC8, TKT,
ALDH9A1, HMGA1, HNRNPC, DYNC2I2, BABAM1, RPL3, UQCRB, MFF, ID1, TMEM14A, PIH1D1, QARS, MIR1244-3, SNRPB, PRPS1, PPDPF, ATP1B3, NDUFA1, NMU, TUBB6, SETP4, DDB1, BEX3, TRIM28, CHCHD10,
NOP53, CDC25B, AKR1C1, ZNG1A, EEF1D, VDAC2, SLC48A1, DROSHA, TFRC, RPS15A, SNRPA, STK26, HSPB1, ATP5MC2, KIF20A, MT-ND2, PDLIM1, LPCAT1, MEST, MT-ND3, YIF1A, TST, CRIP1, GSTP1, CCNC,
NUTF2, SYAP1, G6PD, DCAF6, SLC25A3, RAB5IF, ECH1, HMGCS1, RPL5, FTO, SPINK5, SEC13, SAC3D1, CENPA, PEF1, H1-10, SDHA, SRSF9, POLD1, H4C3, FDPS, FOLR1, ALDOC, ATIC, TRIM16,
EIF2S3, HSP90AA1, H19, COX7C, RPL23A, PSME2, MPST, MYBL2, PTP4A2, ALYREF, LTA4H, CRELD2, CD83, TUBA1C, HMOX1, GABARAP, ATP6V0C, TMEM14B, HLTF, RPL37, NELFE, RHOB, IRF2BPL, RPL11, CDK2AP1,
EEF1A2, TUBA1B, PLK1, SNRNP27, SNRPF, RPS27, PRSS21, PAFAH1B3, CDK4, CAPZA1, SMS, POR, SGK1, MT-ATP6, RPS23, FTL, ACTN4, NPR3, EIF4B, SLC25A1, SPTLC1, CKB, NUCLEOLIN, SSRP1, RNASEH2A,
SQLE, DBI, RPL41, CTSL, PPIA, TYMS, APOBEC3B, ECI2, TOP1, EIF4G1, NQO1, WFDC1, TMEM250, AP1S1, IFI30, HMGB1, NPC2, PTMAP5, RPL8, TCEAL4, PGRMC1, LDHA, NDUFS3, MCM3, MRPS24,
COMMD6, RPS4X, ADSL, TSPAN13, KRT17, DHCR24
